Organism: Homo sapiens
Source: Enrichr library LINCS L1000 Chem Pert Consensus Sigs
Set type: genes differentially expressed after treatment with a drug or compound
Resource: https://maayanlab.cloud/sigcom-lincs/#/Download

Up-regulated or higher (243):
AADAC, ACAA2, ADAMTS5, ADD3, ADH1C, ADH5, AKAP7, AKIRIN1, AKR1C3, AKR7A2, AKR7A3, ALB, ALDH2, ALDOB, AMBP, ANKRD46, ANO1, ANPEP, ANXA10, AOC1, APOA2, AQP9, ARG1, ATG2A, ATP5F1D,
ATP6V1D, ATP6V1H, BANP, BID, BOP1, C4BPA, CA2, CBLB, CCR1, CD36, CDKN2A, CHI3L1, CHPT1, CHST12, CHST2, COLEC11, COMMD8, COPS7A, CRABP1, CSRP2, CTSA, CTSV, CXCL12, CXCR2, CYCS,
CYP2J2, CYP4F3, DDAH1, DDX60, DEFB1, DHRS2, DNTTIP2, DSC1, EEF1D, EIF1AY, EIF5, ENOPH1, ENPP4, ERLIN2, EXOSC4, F2RL1, FABP1, FAM131A, FBXL12, FCGR3B, FGFR3, GALNT1, GAS2, GATM, GGH,
GOLGA7, GPNMB, GPR137B, GPX1, GPX7, GSTM3, GTF3A, GTPBP8, GYG1, HACD3, HAL, HERC5, HEY1, HIP1R, HMGN3, HNRNPL, HPCAL1, HPRT1, HSD17B11, HSD17B2, HTATIP2, ICAM2, IFI27, IFI44L, IFI6,
IFIT1, IFIT3, IL6R, IMPA1, IRX5, ISG15, ITIH2, KCNJ15, KPNA2, L1TD1, LAMP5, LANCL2, LEFTY1, LGALS3, LGALS4, LPIN2, LRRC17, LSM1, MAGEA1, MAGEA12, MAGEA3, MAGEA6, MARCKSL1, MBP, MCOLN1,
MDK, MFAP3L, MICB, MINDY1, MOSPD1, MRPL15, MSRB1, MT1E, MT1F, MT1H, MT1HL1, MT1X, MUC13, MUC2, MUC5AC, MX2, MXD4, MXI1, MYBL1, NID1, NINJ2, NUTF2, OASL, OLFM4, PAH,
PBLD, PCOLCE2, PDGFA, PDLIM4, PEX2, PFKL, PFN2, PIP4K2A, PLAC8, PLBD1, PLIN2, PLS3, PMEL, PPIF, PSMD2, PTGER2, PTX3, PUF60, PVALB, QPCT, RAB11FIP1, RAB40B, RAPGEF2, RBP1, RCN2,
RDH14, REG1A, REG3A, RGS4, RIDA, RMDN1, RORA, RPA3, RPS27L, RPS4Y1, RRAGC, RRAGD, RRS1, RSAD2, RTP4, S100A12, SCAND1, SDC2, SDS, SEPHS2, SERPINA1, SERPINA7, SGCB, SH3BGRL3, SKAP2,
SLC25A13, SLC30A1, SMYD2, SPATA20, SPINK1, SPINK4, STK10, STUB1, TAF10, TCN1, TFF1, TFF3, THY1, TMEM184B, TMEM38B, TMEM70, TMT1A, TSLIG3A, TSPAN3, TSPAN4, TSPAN5, TUBB2A, TXNL4A, TYRP1, UAP1L1,
UBE2G2, UCHL3, UCP2, UGP2, UGT2B15, VDAC3, VNN1, WIPI2, XPNPEP1, YTHDF1, ZIC1, ZMAT3, ZNF134, ZNF211, ZNF586, ZNF587, ZNF91, ZSCAN18

Down-regulated or lower (241):
SLC16A4, SCEL, CTSH, EFEMP1, NKX3-1, TNC, ALOX5AP, KRT19, PMP22, COL15A1, TGM2, CHI3L2, CEACAM6, ALOX5, CDK19, MEIS2, FBLN1, CD52, CD55, COCH, ZBED2, CYP51A1, ZFP36L1, PRPF19, ADGRG6,
ASS1, CASD1, NEDD9, SOX9, SLC7A7, TSPAN1, AQP3, ALDH1A2, OSMR, DTX4, MYH10, ABLIM1, CX3CR1, IDH1, ACP2, RTN1, CDK6, SLC1A1, DUSP5, GYPC, C1QA, SLC2A5, FGFBP1, GPRC5A, SCD,
PDE4B, CHRDL1, F3, PPL, SERPING1, TRIM16, PAM, PDE4D, PITX1, FRMD4B, SQLE, CCL19, EDEM1, DKK1, CAV1, INHBB, ARID5B, CD163, FN1, TLR7, KPNB1, CXADR, SFRP4, ANXA1, ECM1,
FABP4, KCNS3, HERPUD1, CAST, SERPINF1, CYB5A, SCG2, SPON1, COL4A5, AEBP1, TMC5, EFNA1, NPY, FXYD5, CFB, AZGP1, TNF, CHAC1, ME1, CD46, SLC1A3, RAD23B, GPC4, CDK14, TFPI2,
PDAP1, MYOF, LAMA4, KIAA0753, JUNB, SLPI, RAB25, CTSZ, FLNA, SLC35F2, ACACA, GULP1, DHCR7, ALDH1A3, HMGCS1, MOXD1, SPARCL1, TRIM14, PGD, C1QB, ACLY, SMCO4, IGFBP6, PCSK1, MGP,
ELOVL5, KLK10, NBL1, TIMP1, TMPRSS11E, ADH1B, SV2C, AKR1A1, HSPA6, ASNS, PIP, FOLR1, CRAT, TNFAIP8, MALL, MSMO1, MXRA5, VSIG4, GPATCH8, CAV2, RERE, DDIT4, SCRG1, LMNB1, EPHA2,
MAOA, FDPS, PEG10, S100A11, CLDN7, TM4SF1, MMP7, PXDN, CAPN2, NUPR1, FASN, CSGALNACT1, ADGRG2, SFTPA2, ST6GALNAC5, IRS2, KCNN4, LMO3, KLK3, ACOX2, PTPN13, FADS1, AKAP12, CYP1B1, SGCE,
KRT7, APOD, DSTN, GALNT7, NRP1, KRT17, SYT17, ABCC3, TIMP3, COLEC12, PLA2G2A, TACSTD2, TMSB15A, COL11A1, AHNAK, KLK2, CRYBG1, SOX11, PON3, CACNA1D, LIMCH1, LEF1, PSAP, S100A7, DHCR24,
OSBPL10, TMEM267, SREBF1, ALOX15B, TNFAIP2, FMOD, PCP4, TNFSF10, LTF, INSIG1, TMPRSS2, MAP7, EGF, AQP1, LDLR, PSAT1, EMP1, FADS2, CDK2AP2, ANKRD10, RGS10, PSG5, LTBP3, GABRE, NVL,
ANXA2, CD99, HOPX, COMP, SCNN1A, SRD5A1, CD14, ACSL3, JUP, PRSS8, SLC27A3, SLC7A5, C3, IDI1, TPD52L1, MYH11

Gene set: ST-014075
